# heliomycin

Organism: Homo sapiens
Source: Harmonizome dataset LINCS L1000 CMAP Chemical Perturbation Consensus Signatures
Set type: small molecule perturbation
Association: gene-small molecule associations by differential expression of gene following small molecule perturbation
Measurement: gene expression by L1000 assay

Increased expression (3):
- PCK2 (phosphoenolpyruvate carboxykinase 2, mitochondrial)
- GARS1 (glycyl-tRNA synthetase 1)
- CEBPG (CCAAT enhancer binding protein gamma)
